# colecalciferol-3298

Organism: Homo sapiens
Source: Harmonizome dataset CMAP Signatures of Differentially Expressed Genes for Small Molecules
Set type: small molecule perturbation
Association: gene-small molecule associations by differential expression of gene following small molecule perturbation
Measurement: gene expression by microarray

Increased expression (99):
- A2M (alpha-2-macroglobulin)
- ACAA2 (acetyl-CoA acyltransferase 2)
- ADAM12 (ADAM metallopeptidase domain 12)
- ADAMTS13 (ADAM metallopeptidase with thrombospondin type 1 motif 13)
- ALDOB (aldolase, fructose-bisphosphate B)
- ANP32A-IT1 (ANP32A intronic transcript 1)
- ARHGAP44 (Rho GTPase activating protein 44)
- ARID4B (AT-rich interaction domain 4B)
- ATM (ATM serine/threonine kinase)
- ATP2A3 (ATPase sarcoplasmic/endoplasmic reticulum Ca2+ transporting 3)
- BMP1 (bone morphogenetic protein 1)
- CD58 (CD58 molecule)
- CDC42BPA (CDC42 binding protein kinase alpha)
- CEP41 (centrosomal protein 41)
- CFLAR (CASP8 and FADD like apoptosis regulator)
- CHRNB1 (cholinergic receptor nicotinic beta 1 subunit)
- COL13A1 (collagen type XIII alpha 1 chain)
- CTBP2 (C-terminal binding protein 2)
- DENND2B (DENN domain containing 2B)
- DOCK5 (dedicator of cytokinesis 5)
- DOCK6 (dedicator of cytokinesis 6)
- DOK4 (docking protein 4)
- EDA (ectodysplasin A)
- EIF4EBP2 (eukaryotic translation initiation factor 4E binding protein 2)
- EPS8L1 (EPS8 signaling adaptor L1)
- FASTKD4 (FASTK mitochondrial RNA regulator 4)
- FOXN3 (forkhead box N3)
- GNL3L (G protein nucleolar 3 like)
- GPRIN2 (G protein regulated inducer of neurite outgrowth 2)
- GRK5 (G protein-coupled receptor kinase 5)
- GRM1 (glutamate metabotropic receptor 1)
- GRM8 (glutamate metabotropic receptor 8)
- GUSBP3 (GUSB pseudogene 3)
- HAB1
- HFE (homeostatic iron regulator)
- HIC2 (HIC ZBTB transcriptional repressor 2)
- HLA-DOB (major histocompatibility complex, class II, DO beta)
- HLA-DQB1 (major histocompatibility complex, class II, DQ beta 1)
- HPGDS (hematopoietic prostaglandin D synthase)
- IDUA (alpha-L-iduronidase)
- IL6R (interleukin 6 receptor)
- INSL4 (insulin like 4)
- KCNQ3 (potassium voltage-gated channel subfamily Q member 3)
- KIAA0319L (KIAA0319 like)
- LPCAT4 (lysophosphatidylcholine acyltransferase 4)
- LRP12 (LDL receptor related protein 12)
- LRP2 (LDL receptor related protein 2)
- LRRC1 (leucine rich repeat containing 1)
- MCPH1 (microcephalin 1)
- MCTP2 (multiple C2 and transmembrane domain containing 2)
- MED18 (mediator complex subunit 18)
- MMP11 (matrix metallopeptidase 11)
- MOCS1 (molybdenum cofactor synthesis 1)
- NDUFA5 (NADH:ubiquinone oxidoreductase subunit A5)
- NR2C1 (nuclear receptor subfamily 2 group C member 1)
- OGA (O-GlcNAcase)
- ONECUT2 (one cut homeobox 2)
- PARP3 (poly(ADP-ribose) polymerase family member 3)
- PCDHB11 (protocadherin beta 11)
- PCDHGA8 (protocadherin gamma subfamily A, 8)
- PDE4B (phosphodiesterase 4B)
- PDE9A (phosphodiesterase 9A)
- PLA2G2A (phospholipase A2 group IIA)
- PLCD1 (phospholipase C delta 1)
- PLCH1 (phospholipase C eta 1)
- POLM (DNA polymerase mu)
- POU4F2 (POU class 4 homeobox 2)
- PPFIBP2 (PPFIB scaffold protein 2)
- PTGES (prostaglandin E synthase)
- RALGPS2 (Ral GEF with PH domain and SH3 binding motif 2)
- RBPMS (RNA binding protein, mRNA processing factor)
- RIMS3 (regulating synaptic membrane exocytosis 3)
- RMND5A (required for meiotic nuclear division 5 homolog A)
- RNF31 (ring finger protein 31)
- RNFT1 (ring finger protein, transmembrane 1)
- S100A11 (S100 calcium binding protein A11)
- SHMT1 (serine hydroxymethyltransferase 1)
- SHOX2 (SHOX homeobox 2)
- SLC22A14 (solute carrier family 22 member 14)
- SLC24A1 (solute carrier family 24 member 1)
- SLC9A5 (solute carrier family 9 member A5)
- SOS2 (SOS Ras/Rho guanine nucleotide exchange factor 2)
- SRSF7 (serine and arginine rich splicing factor 7)
- STARD8 (StAR related lipid transfer domain containing 8)
- SUZ12P1 (SUZ12 pseudogene 1)
- SYT12 (synaptotagmin 12)
- TAB1 (TGF-beta activated kinase 1 (MAP3K7) binding protein 1)
- TAT (tyrosine aminotransferase)
- THRB (thyroid hormone receptor beta)
- TOR4A (torsin family 4 member A)
- TSC2 (TSC complex subunit 2)
- TSPAN9 (tetraspanin 9)
- VPS13D (vacuolar protein sorting 13 homolog D)
- WDTC1 (WD and tetratricopeptide repeats 1)
- ZFHX2 (zinc finger homeobox 2)
- ZNF236 (zinc finger protein 236)
- ZNF282 (zinc finger protein 282)
- ZNF771 (zinc finger protein 771)
- ZSWIM1 (zinc finger SWIM-type containing 1)

Decreased expression (100):
ADM, AGPAT3, AKR1B1, ASAP1-IT1, ATP8B2, C14orf93, CACNA2D2, CAMK1, CAPRIN2, CBX8, CDK18, CHKB, CLCF1, CLCN5, CNN2, CST6, CSTA, DET1, DIXDC1, ELOVL4, ERN2, F3, F8, FAM169A, FKBP10,
GADD45G, GCNT2, GSTA4, H1-0, H2AC16, H2BC11, H2BC17, H4C4, HGSNAT, HIVEP3, HLA-DMA, HOXC10, HYI, IFI6, IL12RB1, ITGA10, ITGA3, KRI1, LARP6, LIG4, LMCD1, LTC4S, LY6D, MACF1, MAP3K20,
METTL16, MICOS10P1, MMP15, MTMR12, MTRF1, MVP, MYO1E, NIPAL2, NPM3, NXPH4, OR2F1, OR7E47P, PCDHGB5, PDK1, PLCG2, PLEKHB1, POMT2, PRR4, R3HCC1L, RAC3, RIBC2, RIN2, RNF43, ROM1, SHPK,
SLC47A1, SMARCB1, SPATA2L, SPRY1, STARD13, STK16, SYCP2, TAF15, TBC1D19, TCTN2, TFF2, TGFB1I1, TLR2, TSPYL2, UBTD1, UPP1, VIPR1, WDR25, WWC2, XYLT2, ZNF124, ZNF204P, ZNF480, ZNF532, ZNF668
